# BRD-K62169556_-666_MCF7_6.0_h_10.0_um

Organism: Homo sapiens
Source: Harmonizome dataset LINCS L1000 CMAP Signatures of Differentially Expressed Genes for Small Molecules
Set type: small molecule perturbation
Association: gene-small molecule associations by differential expression of gene following small molecule perturbation
Measurement: gene expression by L1000 assay

Increased expression (21):
STC2 ASS1 SLC38A2 MT1H 1060P11.3 HK2 CTH MT1F MT1X HERPUD1 MGP DDIT3 TSC22D3 PSAT1 EFEMP1 GADD45B FADS1 VEGFA PHGDH MYC PLCB1

Decreased expression (11):
ALDH3A1, CEACAM5, ECM1, EFNB2, GJA1, HSPH1, KCTD12, KLK10, KLK11, RNASE1, STIP1
